nobox_18509161_newborn_ovary_lof_mouse_gpl1261_gds3254
Mus musculus (genes given as human orthologs), Harmonizome dataset GEO Signatures of Differentially Expressed Genes for Transcription Factor Perturbations

Study: GDS3254
Link: http://www.ncbi.nlm.nih.gov/geo/query/acc.cgi?acc=GDS3254
Set type: transcription factor perturbation
Association: gene-transcription factor associations by differential expression of gene following perturbation of transcription factor
Measurement: gene expression by microarray

Increased expression (275):
UFSP1, OR51E1, SLC45A2, CRABP2, DOCK2, NECTIN1, PDLIM1, LGALS8, PLP2, LIX1L, NLE1, ATP1B1, DCK, LURAP1, FGF4, ID4, KIF17, UTRN, HDDC3, TRAF3IP3, CLIC3, RIPPLY3, STYXL2, AKAP19, ATP5MC3,
OSBPL3, HMMR, FGFBP1, DSP, SLC25A47, SYN2, PSPC1, CD55, COX16, MTM1, CKS2, ALPK2, MUC20, DNMT3A, RAP1GAP2, IRAK2, UPK1B, SLC1A5, RIOK3, GJB5, TCF25, MPP7, FGF7, LMAN2, PHLDA3,
SLC38A10, CDHR1, TEKT2, RAP2B, FAABTP, BTLA, LIMA1, CRABP1, CASP6, PSTPIP1, EPS8L2, CCDC71L, ORAI2, IKZF5, ACOXL, SRGAP2, PPARD, PJA1, CRKL, STX19, DBP, DEXI, NR0B2, BBS12, PPP1R26,
ENSA, CNTN2, PKD2, NMB, ACOT1, TMPRSS11E, IST1, RRP15, SLC22A3, TRMT1L, TNNT2, RMND5B, PDIA6, PRRC2C, GRAMD2B, UMOD, GALNT7, ROS1, PLAC1, MKLN1, ZNF878, AQP1, GAD1, GCNT3, NAV2,
PRSS8, HSD17B2, MIGA1, TEX36, SLC4A8, IRGM, LHX6, APOLD1, TMPRSS11F, PTGFRN, FOXA3, ARL6IP1, HAGH, G0S2, AP3M2, TM2D2, SLC60A1, CPA3, PPTC7, CHRNA6, ELP1, PDCL2, NCOA7, EGR4, EIF1AX,
TSPAN6, TUBB3, IRF9, DERL1, USP20, PRKAR1B, TMEM176A, GRB7, MARCO, ID1, NR6A1, UQCRQ, CA6, FGF21, PRND, PHGDH, MOG, BAAT, GPD1L, MMACHC, DNM1, RAPGEF5, MED1, OXCT1, SFTPD,
KRT33A, SSH1, PLA2G1B, CSNK1E, OCIAD2, PDE1C, TRIM29, BCL11A, IFIH1, GPR33, PTHLH, SDHC, CELA3B, SLC13A4, AGA, TSC22D1, ZNF260, SLC26A8, SRSF6, ZNF235, PBX1, TUT7, CYP4F2, PRRT4, MS4A6A,
PPDPF, TRIM5, FBXO3, EFHC2, EFNA1, DTNA, P2RX6, PRDX5, CAPN8, TIMP2, PTP4A1, EHF, MUC5B, GBP6, SGK3, SPAG5, H2BC6, SFMBT2, SLCO4A1, UBE3D, SYNC, ANK2, RETSAT, VCAN, C1QL3,
HFE, PANX3, BRD3, SMARCE1, ASB10, UCMA, YIF1A, NT5C2, MTNAP1, YY1, C19orf12, AOPEP, GPRIN1, ABCD3, NAP1L3, MTREX, ARNT, CCNC, ASB7, ADAMTSL5, USB1, ZSCAN22, DNTT, BAIAP2L1, FAM20C,
GLYAT, MARVELD3, ID2, SEC11A, FBXO15, HAL, HINT3, BDH2, ZDHHC14, PYM1, TM6SF1, SLAMF6, PMAIP1, TAFA4, MUC2, PCCB, PAX8, TM9SF3, CAPZB, SLC1A6, PCLO, METTL24, NDUFA1, CD81, SELENBP1,
VDAC1, CACNA1A, ZFYVE28, MRPS18C, TRIP6, NFKBIA, ZBED5, EHD2, BTC, KRT25, SPATA21, HAGHL, ESRP2, GABPB2, LRRC52, QKI, NISCH, LCP2, ATP2B4, NR2C1, BLMH, SENP7, MNS1, SIX4, MAN2A1

Decreased expression (391):
RDX, KCTD4, ANKLE2, KLHL15, RPL17, TTI2, RFX5, PCDH7, MTUS1, CEND1, STEAP2, CLIP4, CACNB4, OR5P3, PRMT7, XPA, SOD2, NOBOX, RIMKLB, GID4, CNOT6L, ZNF706, AFG2A, NRARP, ELN,
SLC39A6, RIMS1, NUDT17, DICER1, E2F5, CAGE1, CAMK2D, SDC1, EXD1, ISL1, PATJ, ATP1A4, CHERP, NFXL1, MAP3K4, PA2G4, TMEM97, PTCH1, GTSF1, RHPN2, E2F1, CCDC146, SEMA3B, PKP2, ELAC2,
FAT1, GSDME, TRIM37, MAP1LC3B, POLR2E, EME1, DCTD, RIOX2, PLPP5, PLEKHA8, AK4, NEUROD4, NACC2, CCNH, KRT6A, SOHLH1, MLEC, NECAP2, ANAPC15, STARD9, HTRA1, HEXD, NOL8, CAMKMT, AR,
CNOT2, PRICKLE2, QTGAL, RIPOR2, OTUD7A, UBE2C, CEP55, ACTL6B, DCAF17, ARHGAP20, FMN2, SYCE2, NPTX2, PIGO, SALL4, ADRA2B, BEND4, HSPH1, TRMT2B, BRCA2, RPAP2, SP6, UBE2S, FASTKD1, GJA3,
CHD7, COL9A3, POLD3, PARD6B, KLRB1, MARCHF6, TRIM75, THAP4, ASB8, FAM13C, MRPL15, RUSC2, SERHL, YIPF6, OLAH, JMJD6, TSPAN13, RANBP17, TBC1D20, SLC26A2, MACO1, ATP6V1B2, LDLRAP1, METTL13, SARM1,
ABCE1, LSM14A, CCDC91, MPHOSPH9, ROCK1, KIF4A, G3BP2, AGO4, ATAD2, OGFRL1, ARID1A, LOC646862, PHTF2, FNDC11, PHB1, FZD5, CDC42BPA, UNC13C, SATB2, ZFAND6, TDRP, TAF1A, EPB41L2, DUSP7, KIF16B,
NSF, KIT, DTX2, NOS1, UBOX5, ATP7A, SFR1, ARID5B, TRAPPC2L, SNAPC1, OTC, ABI3BP, DCBLD2, HELQ, KAT6B, RECQL4, UBE4A, MYH1, TAF1B, INO80E, BCLAF1, APOB, TRIO, NOP14, USP15,
RCC2, PLCZ1, LIAS, NLRP4, JAG1, PAK1IP1, AP4B1, RSPO2, KPNA2, ZNF521, ZNF414, CRYGD, GORASP1, NSD2, DPP4, FANK1, NBAS, DNMT3B, TNKS, SLCO3A1, DNAAF10, TLE6, PGBD5, SEMA6A, TFB1M,
ZFAND3, CD164L2, SH2B3, PCGF6, SAP18, LIPT1, UBXN8, MIOS, FAM107B, CEP78, IGF2BP2, TMEM108, STPG1, MSANTD3, SPTBN1, ARFGAP2, MATN2, HSPA8, MIS18BP1, SENP1, PCM1, RPS4Y2, RALA, GABPB1, PRKAG2,
ORC1, FIP1L1, KCTD21, DPP7, ABCA9, MICU3, PPP3CB, DTWD2, MRPL9, AVEN, DSCC1, WWC2, KDM5A, CDV3, DEGS1, EPHA7, MSH3, FGF13, VIPR2, MVD, KRTAP6-3, GNL3, MAPK10, KNTC1, ALDH9A1,
RTCB, FGD1, ZNF655, STARD4, TINF2, HERC1, ZSWIM3, IPO7, RNF103, CBY2, TBC1D15, BLM, PTGES3, AFG3L2, ANKRD6, USP7, CAD, WDR36, MINK1, PLXNC1, LIPT2, MRPL48, COPS3, KCNJ15, MYRIP,
SLC4A1AP, ADORA2B, IFT27, LONRF3, ADAMTS4, ANAPC5, FKBP6, BICRA, CASTOR2, GTF2B, MTFR1L, SPRY4, CUTC, CASQ2, EFTUD2, MYCL, CLDN15, TSR3, CACNA2D1, SV2B, SPP2, GPR108, CAPZA2, PGK1, LGR5,
PAFAH1B2, AK1, NUMB, BRMS1L, VWA5A, TOB2, PEDS1, PLN, MCCC2, ASNSD1, HOOK3, RUFY3, FAM89A, KCNJ13, GALNT9, ZNF707, TRIM27, AIMP1, CFAP45, FAM228A, SELENOI, SPP1, RPRML, ISG15, CCS,
PPP2CA, SPIB, ALDH1L1, ARVCF, MKRN1, PRXL2A, COL17A1, GRID2, STXBP1, SUV39H1, GHR, SNPH, CLIC6, CD247, IGHM, MACC1, GPR39, NUB1, YWHAQ, RRM1, MAB21L3, VPS8, FASLG, KLHL26, TMEM123,
ISY1, FNDC1, HDGFL3, ANK1, FRMPD2, KLHL23, CA2, CTDSP2, PWWP3B, GYPA, CALN1, KIF5C, KCNJ12, HERC6, IRF6, BCL10, SRBD1, NEUROD2, PNPO, FAM117A, FAM3A, BAD, ZNF563, COQ8A, SLC12A7,
SH3GL3, TUBA8, LRATD2, SPATS2L, UBTD2, VRK2, CRYGA, WDR26, CDC50B, DMRT1, PRSS45P, SGCE, PSME1, ANKRD46, POP5, BTN1A1
